# ZNF436

Organism: Homo sapiens
Source: CM4AI KOLF21J CRISPRi Gene Perturbation Atlas, Harmonizome

Up-regulated genes (215):
ACKR1, ACOT12, ADAM20, AMER2, ANKRD65, ANXA1, AP1S2, APOC2, APOF, ARHGAP25, ARMC10, ASCL3, ATOH1, AURKB, B3GNT4, BCORL1, BMX, C1GALT1C1L, C1orf185, C4orf17, C9orf50, CAND1, CBLN3, CCDC9B, CD274,
CD72, CDH5, CDKN2A, CHRDL2, CLDN2, CLPTM1, CLXN, CRHR1, CRIP1, CYFIP1, DCAF12L2, DDX53, DDX60L, DENND2A, DNASE1L2, DYNC1LI1, EFNA3, ELSPBP1, EPO, EXOC3L4, F7, FAM131C, FAM167A, FAM76A, FATE1,
FGF3, FNDC8, FOXP3, FRAS1, GAD1, GFRAL, GLIPR1L2, GLIS2, GLOD5, GNAT1, GOLGA6L4, GOLGA8N, GPR142, GPR183, GPR35, GYPB, HAO2, HAUS4, HBA1, HIC1, HMGN1, HSF4, HUS1B, ICAM2, IFIH1,
IFITM5, IGSF6, ILDR2, IRX5, ISG20L2, ITGAX, KASH5, KBTBD2, KCNAB3, KCNU1, KIF4A, KLF4, LANCL3, LDB1, LENEP, LILRB3, LMX1B, LOXHD1, LPA, LRRC70, LVRN, MAEL, MAGED4, MAP2, MARK2,
MC5R, MCFD2, METTL2A, MMRN1, MOB4, MUCL3, MYCBPAP, MYL5, MYO1F, MYZAP, MZT2A, NCBP3, NKX2-5, NLGN4X, NLRP3, NOG, NOL6, NPFF, OC90, OCLN, OR10A6, OR14A2, OR1B1, OR1L6, OR2A14,
OR2B6, OR9A4, OVGP1, P2RX1, PAPOLB, PC, PCDHB13, PDCL2, PDE1B, PEAR1, PHOSPHO1, PITX3, PKDREJ, PNOC, PPP1R3A, PRH2, PRKAB2, PROZ, PRR29, PRR4, PRSS21, PSMD10, RAX, RGS8, RLN1,
RNASE6, RPL22, RPL37, RPL39, RPL6, RPS21, RTL8B, SAPCD2, SCEL, SCGN, SERPINB4, SFTPB, SHCBP1L, SI, SIGLEC15, SKOR1, SLA, SLC14A1, SLC25A34, SLC2A9, SLC35G1, SLC35G5, SLC6A20, SLC71A1, SLC8A1,
SLX9, SMIM22, SNX30, SOSTDC1, SOX18, SPACA5, SPMIP3, STK4, SYNE1, SYT15, TACR2, TAF9B, TBC1D3L, TBXA2R, TEX101, TMEM108, TMEM52B, TMIGD2, TMPRSS5, TRAF3IP3, TRIM15, TUNAR, TWIST1, UBE2U, UGT1A6,
USP35, UTS2R, VMA22, VSIR, VSX1, VWA3A, VWF, WFDC11, XPNPEP2, ZAR1, ZFYVE26, ZMYND10, ZNF132, ZNF541, ZNF98
